# CPC019 MCF7 24H-BRD-K32238524-10.0

Organism: Homo sapiens
Source: Enrichr library LINCS L1000 Chem Pert
Set type: genes differentially expressed after treatment with a drug or compound
Resource: https://clue.io/

Up-regulated or higher (33):
- ZWINT (ZW10 interacting kinetochore protein)
- GAPDH (glyceraldehyde-3-phosphate dehydrogenase)
- BTF3P11 (basic transcription factor 3 pseudogene 11)
- ADH5 (alcohol dehydrogenase 5 (class III), chi polypeptide)
- MTMR7 (myotubularin related protein 7)
- PPARG (peroxisome proliferator activated receptor gamma)
- CNPY2 (canopy FGF signaling regulator 2)
- MAP2K2 (mitogen-activated protein kinase kinase 2)
- CYP2W1 (cytochrome P450 family 2 subfamily W member 1)
- USP14 (ubiquitin specific peptidase 14)
- SNCA (synuclein alpha)
- EI24 (EI24 autophagy associated transmembrane protein)
- RRN3 (RNA polymerase I transcription factor RRN3)
- RRP8 (ribosomal RNA processing 8)
- CCL25 (C-C motif chemokine ligand 25)
- IL22RA1 (interleukin 22 receptor subunit alpha 1)
- APOE (apolipoprotein E)
- GRID2 (glutamate ionotropic receptor delta type subunit 2)
- CBLL1 (Cbl proto-oncogene like 1)
- FBXL12 (F-box and leucine rich repeat protein 12)
- ASRGL1 (asparaginase and isoaspartyl peptidase 1)
- ATP6V0E1 (ATPase H+ transporting V0 subunit e1)
- HSD17B11 (hydroxysteroid 17-beta dehydrogenase 11)
- TCTA (T cell leukemia translocation altered)
- ADNP (activity dependent neuroprotector homeobox)
- IGFBP1 (insulin like growth factor binding protein 1)
- PTK2B (protein tyrosine kinase 2 beta)
- ADCY2 (adenylate cyclase 2)
- C2CD5 (C2 calcium dependent domain containing 5)
- STK10 (serine/threonine kinase 10)
- SPAG7 (sperm associated antigen 7)
- CACNG4 (calcium voltage-gated channel auxiliary subunit gamma 4)
- TRIM13 (tripartite motif containing 13)

Down-regulated or lower (22):
ATP6V1D CDC16 CES3 CREBL2 DLGAP1 DNAJC1 EED G6PC2 GMIP GSK3A H2BC5 HNF4A ITIH3 KAZN KIFBP MYL9 PTPN21 PTPRC PTPRK SACK1E STAT5B TIMM17B
